Organism: Homo sapiens
Source: Harmonizome dataset CMAP Signatures of Differentially Expressed Genes for Small Molecules
Set type: small molecule perturbation
Association: gene-small molecule associations by differential expression of gene following small molecule perturbation
Measurement: gene expression by microarray

Increased expression (99):
- ACOT11 (acyl-CoA thioesterase 11)
- ADARB1 (adenosine deaminase RNA specific B1)
- ADGRG1 (adhesion G protein-coupled receptor G1)
- AKAP13 (A-kinase anchoring protein 13)
- ANKRD7 (ankyrin repeat domain 7)
- APAF1 (apoptotic peptidase activating factor 1)
- ARHGAP26 (Rho GTPase activating protein 26)
- ARNT (aryl hydrocarbon receptor nuclear translocator)
- ARRB1 (arrestin beta 1)
- BBC3 (BCL2 binding component 3)
- BGN (biglycan)
- CACNA1D (calcium voltage-gated channel subunit alpha1 D)
- CACNA2D2 (calcium voltage-gated channel auxiliary subunit alpha2delta 2)
- CARF (calcium responsive transcription factor)
- CCL13 (C-C motif chemokine ligand 13)
- CEACAM1 (CEA cell adhesion molecule 1)
- CEACAM4 (CEA cell adhesion molecule 4)
- CHRNA10 (cholinergic receptor nicotinic alpha 10 subunit)
- CHRNA6 (cholinergic receptor nicotinic alpha 6 subunit)
- CHRNB3 (cholinergic receptor nicotinic beta 3 subunit)
- COL6A1 (collagen type VI alpha 1 chain)
- CST1 (cystatin SN)
- CTSG (cathepsin G)
- DEPDC5 (DEP domain containing 5, GATOR1 subcomplex subunit)
- DGCR8 (DGCR8 microprocessor complex subunit)
- DHX34 (DExH-box helicase 34)
- DTNB (dystrobrevin beta)
- DYRK1A (dual specificity tyrosine phosphorylation regulated kinase 1A)
- ETV6 (ETS variant transcription factor 6)
- EYA1 (EYA transcriptional coactivator and phosphatase 1)
- F7 (coagulation factor VII)
- FOXF1 (forkhead box F1)
- GLI2 (GLI family zinc finger 2)
- GNRH1 (gonadotropin releasing hormone 1)
- GPATCH4 (G-patch domain containing 4 (gene/pseudogene))
- GRB7 (growth factor receptor bound protein 7)
- GRIA3 (glutamate ionotropic receptor AMPA type subunit 3)
- HAPLN1 (hyaluronan and proteoglycan link protein 1)
- HLCS (holocarboxylase synthetase)
- HTR1F (5-hydroxytryptamine receptor 1F)
- IFT27 (intraflagellar transport 27)
- IL1B (interleukin 1 beta)
- ING4 (inhibitor of growth family member 4)
- INPP4A (inositol polyphosphate-4-phosphatase type I A)
- ITGB4 (integrin subunit beta 4)
- ITGB6 (integrin subunit beta 6)
- JUND (JunD proto-oncogene, AP-1 transcription factor subunit)
- KLF2 (KLF transcription factor 2)
- KLF4 (KLF transcription factor 4)
- KLF6 (KLF transcription factor 6)
- LAMP5 (lysosome associated membrane protein 5)
- LIPG (lipase G, endothelial type)
- LOC79999
- MAP2K7 (mitogen-activated protein kinase kinase 7)
- MAP3K1 (mitogen-activated protein kinase kinase kinase 1)
- MBL2 (mannose binding lectin 2)
- MED25 (mediator complex subunit 25)
- MEF2D (myocyte enhancer factor 2D)
- MEG3 (maternally expressed 3)
- MFAP3L (microfibril associated protein 3 like)
- MLANA (melan-A)
- MMP14 (matrix metallopeptidase 14)
- MRC2 (mannose receptor C-type 2)
- MTCP1 (mature T cell proliferation 1)
- NEFH (neurofilament heavy chain)
- NPC1 (NPC intracellular cholesterol transporter 1)
- NRG1 (neuregulin 1)
- OAS1 (2'-5'-oligoadenylate synthetase 1)
- OGDHL (oxoglutarate dehydrogenase L)
- OSBPL7 (oxysterol binding protein like 7)
- PCDHB3 (protocadherin beta 3)
- PGAP3 (post-GPI attachment to proteins phospholipase 3)
- PLXNB3 (plexin B3)
- PMEL (premelanosome protein)
- PRKAR1B (protein kinase cAMP-dependent type I regulatory subunit beta)
- PRKCA (protein kinase C alpha)
- PSORS1C1 (psoriasis susceptibility 1 candidate 1)
- RARG (retinoic acid receptor gamma)
- RGS14 (regulator of G protein signaling 14)
- RHOB (ras homolog family member B)
- RPS4Y1 (ribosomal protein S4 Y-linked 1)
- RUNX1 (RUNX family transcription factor 1)
- SAA3P (serum amyloid A3, pseudogene)
- SCN1A (sodium voltage-gated channel alpha subunit 1)
- SCN1B (sodium voltage-gated channel beta subunit 1)
- SIGLEC8 (sialic acid binding Ig like lectin 8)
- SLC12A4 (solute carrier family 12 member 4)
- SOX21 (SRY-box transcription factor 21)
- SP110 (SP110 nuclear body protein)
- SV2B (synaptic vesicle glycoprotein 2B)
- TADA3 (transcriptional adaptor 3)
- TFAP2A (transcription factor AP-2 alpha)
- TGIF1 (TGFB induced factor homeobox 1)
- TOX (thymocyte selection associated high mobility group box)
- TRAF2 (TNF receptor associated factor 2)
- TRIM2 (tripartite motif containing 2)
- TUBA3C (tubulin alpha 3c)
- YWHAE (tyrosine 3-monooxygenase/tryptophan 5-monooxygenase activation protein epsilon)
- ZIC3 (Zic family zinc finger 3)

Decreased expression (98):
ACTMAP, ADAMTS1, AMOTL2, ANKRD1, ASAP1-IT1, BCKDHA, BEX1, BMP15, C1orf105, CCL27, CCN1, CCN2, CD79A, CHPF, CNNM1, COCH, CPAP, CXCL1, CXCL2, CXCL6, DDX60, DMTN, EEF2KMT, EMSY, EYA4,
FAAP100, FAM204A, FIP1L1, FJX1, FKBP10, FLT4, GAL3ST4, GID4, GPNMB, GRTP1, GSTA3, H2AC18, H2BC11, H3C11, HOXC5, HSD17B8, HTT, IFIT1, IFT140, IL1R1, INHBB, JMJD4, KBTBD11, KIRREL1, KRT9,
LINC00472, LRRK1, MAGEA6, MAP3K7CL, MMP13, MMP9, MMRN2, MRPL44, NAA80, NAALAD2, NOL12, NPFFR1, OSR2, PAK3, PCDHGB5, PLAC8, PLEKHF1, PRR14L, PTX3, RAI2, RBL1, RNF126P1, ROM1, RUNX1-IT1, SALL2,
SCD5, SCEL, SFMBT1, SLITRK5, SNHG3, SUGCT, TBC1D8B, TMEM177, TMEM212, TRMT9B, UBTD1, VPS33A, ZBTB22, ZC2HC1C, ZNF14, ZNF239, ZNF280D, ZNF492, ZNF529, ZNF667, ZNF702P, ZNF770, ZSCAN2

Gene set: fluvastatin-6691
